Organism: Homo sapiens
Source: Enrichr library Sciplex Drug Perturbation Signatures 2025
Set type: genes differentially expressed after treatment with a drug or compound
Resource: https://jaspar.elixir.no/

Up-regulated or higher (498):
FAF2, RRP36, EHBP1, OAS2, LCOR, FAM20B, WWP1, SKIL, TUBD1, RGL2, RAB33B, FANCL, NDUFB11, PPFIA1, TOM1L1, SIK3, AAK1, MDN1, UQCRC1, EIF2AK3, CRY2, GATAD2B, KIF5B, ZZEF1, PARP9,
FGD4, CADPS2, SLC25A17, SMC3, CD151, LYPD6, FAM193A, TRIO, MBTPS1, SORT1, RTN3, VPS8, CCAR1, ZMIZ1, ATP8B1, SCRIB, MDGA2, STARD13, FAM168A, IFIT1, ZNF141, AMFR, SLC29A2, GNAS, SRPK2,
SPATS2L, H2BC5, TEAD4, KRT8, SLC6A14, TMEM184B, MED13L, COP1, TMEM192, CDK14, APP, RIGI, ITPR2, TTC6, SMG1, RAB3GAP1, EEF1A2, CPA6, ANLN, MELK, SCD, SNX4, CFAP97D1, CHD8, ARHGEF28,
IFIH1, UBR5, ITM2C, DNAJC1, SFXN5, ALG5, RPRD2, ELAPOR1, LARP1, RSF1, PLOD2, R3HDM2, TMOD3, RBM39, EPS15, THUMPD2, MPRIP, VAV3, NSUN4, TCF25, ARID2, FLNB, LGR4, RAB14, TMEM131L,
ARHGAP12, INPP4B, SNX27, KRT18, BAG3, NR2C2, MED12, AK3, PLSCR1, DPEP2, SRRM2, ADARB1, FLYWCH1, ELOB, PKP4, INVS, RC3H1, STAT1, GTF2IRD1, FBH1, USP37, MYOF, BCAS4, GAN, FGF12,
SRRM1, USP48, KLHL13, ENOX2, PNPT1, SLC24A3, MACF1, MAP3K1, PARD3B, ATP5F1B, SUPT3H, DNA2, ISG20L2, CHST12, AEBP2, DDX60, MSI2, EARS2, PRKCA, GIT2, DYM, S100A11, RIPK1, SPINT2, CAP1,
EIF4G3, FARSA, GOLM2, TRAPPC9, CPSF7, NBEAL1, WNK1, EDEM3, PKN2, SNX6, ESYT2, SPSB1, FAM107B, MCRS1, BCAS3, ESR1, PIK3R1, MLLT3, COX7A2L, RARA, MBOAT2, CS, KSR2, EXOC4, NRP1,
NDUFAF6, STRN3, MBD5, DST, ALCAM, IGFBP4, SLC25A25, DENND4C, NETO2, NRCAM, RAD23B, SMYD2, NRG3, ALMS1, CCT7, SBF2, DNM1L, NEMF, PACS1, TXNRD1, PDE7A, MAN2C1, TUG1, RBM22, ARHGDIA,
CUX1, RERE, SP100, JAK2, CCND1, KRT19, RPS16, LGALS3, H2AC6, N4BP2L2, GREB1L, QPRT, LARGE1, OPHN1, HMGXB4, ETF1, EIF2AK2, EAPP, THRAP3, BTF3L4, SLC39A6, MGRN1, PDZRN3, CTBP2, PCM1,
QRICH1, SFXN2, OSBPL11, AGPAT3, DNMBP, FHIT, KIAA0586, TASOR2, XPC, ECPAS, CCSER2, ZNF107, PLCB4, HARS1, RALGPS2, AGFG1, SF3A3, UBE2R2, PCGF6, FDPS, SRRT, IPO4, ABHD12, SCAF8, GRINA,
MAGT1, SPG7, ZNF644, DIAPH2, ABCC1, LSG1, DHX29, BRD2, TFAP2C, CELF1, CSPP1, UBE2G1, ARHGEF26, HELZ2, BIRC6, DENND1A, ECHS1, HNRNPU, COA1, TAF15, PHACTR4, TBC1D5, MGST1, ISOC1, PPP3CA,
TBK1, UNKL, XXYLT1, GNB1, OASL, TRERF1, GPC6, DLG1, HIVEP3, ABI2, TBC1D9, CPEB4, SOS1, ISG15, PPP1R12B, WBP1L, STK39, SRGAP1, DLGAP3, TENT4A, TK1, CCSER1, TCF12, KBTBD2, PCSK6,
IDI1, FXYD3, PSMD6, SCAP, CUL2, NPAS3, FRK, PPP1CB, PSMD7, BABAM2, MYCBP2, KDM5B, ANKMY1, PRPF38B, NSD2, NT5C2, HSPA8, OSGIN2, SLC35E3, SMARCB1, B2M, SERGEF, TAOK1, SAMD12, RDX,
DGUOK, ZCCHC7, ZHX3, SMAD5, MAGI3, MARK2, ERBB4, PREX1, XBP1, ADAR, ACBD3, CASZ1, HSP90AA1, DPYD, HSPB1, ELOF1, TLK2, ZC3H7A, SHTN1, LOC112694756, TTLL10, EPHA6, GOPC, TGFB1, EPS15L1,
RNF213, DENND4A, GIGYF2, PARP14, ZNF33A, USP47, LRP1B, HNRNPA2B1, HIGD2A, SETD5, ARID4B, WDR45, TNK2, MAPK14, TUBB4B, SLC52A2, PHACTR2, EPB41, PPP1R13B, CCL5, GBE1, ICE1, OAS3, FAF1, RAD51B,
HSP90AB1, MNAT1, FKBP4, CTNND2, NHERF1, MTOR, USP32, HERC4, FBXL17, HNRNPF, SLC38A9, RNF150, PMP22, RABGAP1, LGALS3BP, TESK2, TMCC1, PPDPF, ARID1A, CCT5, LEO1, HERC6, KMT2E, AUTS2, DTNA,
ATXN10, FKBP8, SH3BP5, ZFR, R3HDM1, UBL4A, PIP5K1A, ZFHX3, SEM1, ELF2, LARP4B, MACROD2, N4BP3, MAP3K2, AOPEP, PRXL2A, CCDC6, LPP, SLC38A2, SPATS2, RALGPS1, IFI6, NBEA, TRIM14, IARS1,
LARP4, SRFBP1, IFITM3, SMCHD1, SCFD1, LRCH1, KTN1, EEIG1, PHLPP1, ZNF75A, KYNU, IFI27, OAS1, KDM6A, RAB11FIP1, NXNL2, GLCCI1, GALNTL6, TAOK3, ARHGAP24, PLEKHA8, PUM2, RNF10, ADIPOR2, GPR137C,
PKM, NR6A1, POLR1B, ZNF609, PDPR, SMG6, GPATCH2L, MPG, DARS1, SPTSSB, MAP2K5, AVL9, ABHD17C, SMC5, OGFR, ADAMTS19, SON, ARHGAP32, NINJ1, CMTM8, ZFC3H1, LRBA, DDB1, NKAIN1, UGDH,
DIP2C, PEAK1, HSPA4, ST7L, RBL2, PIK3C2A, TANC2, PRRC2C, GREB1, COG5, HERC1, ZBTB40, CNOT2, RBPMS, ATXN7L1, KANSL1, TEX14, TRPS1, BBS9, UGGT2, DIAPH3, UBE4B, HS2ST1

Down-regulated or lower (500):
ABCA12, ABR, ACSL3, ACTG1, ACTN4, ADGRG6, ADGRV1, AGO2, AGR2, AHCYL1, AHNAK, AMBRA1, ANKIB1, AP1G1, APBB2, APPBP2, AREG, ARHGAP35, ARID4A, ARID5B, ARL15, ARL8B, ASCC3, ASL, ASPM,
ATG7, ATP11C, ATP2A2, ATP2B1, ATP6AP1, ATP9A, ATXN1, ATXN7, BAG1, BAZ2B, BBX, BCL2, BCL7C, BMP7, BMPR2, BOD1L1, BPTF, BRCA2, BRIP1, BRK1, BSG, BTBD1, BTBD7, BTBD9, BTN3A3,
CALCR, CALR, CANX, CBFB, CBX5, CCDC47, CCDC91, CCNI, CCT2, CD24, CD81, CDC42SE2, CDK17, CDK19, CELSR1, CELSR2, CENPF, CFDP1, CHD4, CHD6, CLIC4, CLSTN1, CLSTN2, CLTC, COL18A1,
COX6C, COX7C, CPSF3, CSDE1, CSNK1A1, CSTPP1, CTNNB1, CTSB, CTSD, CYP20A1, DAAM1, DCAF4, DCAF7, DDX6, DEPTOR, DERL1, DHDDS, DHTKD1, DHX40, DIAPH1, DICER1, DLC1, DLG5, DLGAP5, DNAJC22,
DNAJC5, DNAJC7, DNASE1L1, DNASE2, DOCK7, DRC8, DSCAM, DSG2, DSPP, DYNLL2, ECE1, EEF2, EEIG2, EGR1, EIF3H, EIF5, ELP2, EMB, EMP2, ENO1, ENSA, EPHA4, ERBB3, EVL, FAM168B,
FAM174B, FARSB, FAXDC2, FBXO34, FCHO2, FLNA, FLOT1, FMN1, FNDC3A, FOXP1, FREM2, FUT8, FZR1, GAPDH, GAPVD1, GAS2L3, GFRA1, GIPC1, GLG1, GLRX3, GNAI3, GNB2, GOLPH3L, GON4L, GPATCH2,
GPD2, GPRC5A, GRB2, GRN, GSE1, GTF2I, H1-10, H3-3B, HACD2, HACD3, HADHA, HDLBP, HEATR6, HECTD1, HECTD4, HECW2, HIF1A, HIPK2, HMCN1, HMGB1, HMGN1, HNRNPA1, HNRNPH1, HNRNPR, HNRNPUL1,
HP1BP3, HSP90B1, IER3, IGF1R, IGFBP5, IMMP2L, INO80, INTS6, IPO7, IQANK1, IQGAP1, ITFG1, ITGA2, ITGAV, ITGB1, ITGB4, IWS1, JARID2, JPT1, KCMF1, KDM2B, KHDRBS1, KHSRP, KIF13A, KLF6,
KMT2A, KMT2C, KPNB1, KRT80, LAMP2, LDLRAD4, LIN7A, LLGL2, LMBR1, LMNA, LONRF2, LRIG1, LRP10, LRP5, LRPAP1, LRRC58, LRRFIP1, LRRFIP2, MACC1, MAML3, MAP3K5, MAP4K5, MAPK3, MAPK9, MAPKAP1,
MB21D2, MCL1, MCM3AP, MCM4, MCM9, MDM2, MGMT, MGP, MKI67, MKLN1, MLPH, MROH1, MRPL13, MRTFA, MSH2, MTDH, MTSS1, MUC5B, MYADM, MYH9, MYO1B, MYO6, NAP1L1, NAPG, NCAM2,
NCAPD2, NCOA2, NCOA3, NEBL, NECAB1, NEDD9, NF1, NFAT5, NFATC2, NFX1, NIPBL, NMD3, NONO, NOP58, NPDC1, NPM1, NRIP1, NSD1, NUP107, NUP62, OPA3, P4HB, PABPC1, PACSIN2, PAN3,
PAPSS2, PARD6B, PCED1B, PCYOX1, PDIA6, PFKL, PGRMC1, PGRMC2, PHF20, PHF21A, PHTF1, PIAS1, PITPNC1, PLEC, PLXNA4, PLXND1, PMEPA1, POLA1, POTEF, PPIB, PPM1D, PPP1R12A, PPP2R5E, PRDM4, PRDX5,
PRKAR2A, PRKCE, PRKCH, PRR11, PRRC2B, PSMB2, PTGES3, PTPN4, PTPRE, PTPRF, RAB10, RAB11FIP3, RAB22A, RAB31, RAB40C, RACK1, RAD51C, RAPGEF2, RC3H2, RCC2, REPS1, RGS6, RHOBTB3, RHPN2, RNASE1,
RNASE3, RNF115, RNF121, RNF130, RNF168, RNF216, RPL10A, RPL11, RPL12, RPL13A, RPL15, RPL18, RPL18A, RPL23, RPL27A, RPL28, RPL29, RPL3, RPL30, RPL32, RPL34, RPL35A, RPL36, RPL37, RPL37A,
RPL38, RPL7A, RPL8, RPLP0, RPLP1, RPLP2, RPN2, RPS11, RPS14, RPS15, RPS17, RPS18, RPS2, RPS24, RPS27, RPS27A, RPS29, RPS3, RPS4X, RPS5, RPS6, RPS6KA5, RPS8, RPS9, RPSA,
RRBP1, RTN4, RTN4RL1, S100A13, SACK1B, SACK1H, SAMD4A, SBNO1, SDK1, SEC63, SELENOI, SEMA3C, SENP6, SERP1, SERPINA3, SET, SETX, SF3B3, SFSWAP, SGCG, SIL1, SKA2, SKP1, SLC1A5, SLC20A2,
SLC25A3, SLC44A2, SLC7A2, SLCO3A1, SMARCC1, SMURF2, SND1, SNRPB, SPAG9, SPINT1, SPPL3, SPTBN1, SREBF2, SSR2, ST3GAL3, STAU1, STC1, STK10, STK40, STRN, STXBP3, SUCO, SULF2, SUMF1, SUPT4H1,
SURF4, SYAP1, SYNE2, SYNGAP1, TATDN1, TCF7L2, TENM3, TET2, TFF1, TFRC, THRB, THSD4, TIAM2, TJP1, TM7SF2, TM9SF3, TMED8, TMEM164, TMEM41A, TMPO, TMSB10, TMSB4X, TOMM20, TOP1, TOP2B,
TP53, TPD52L1, TPM1, TPM3, TPM4, TPT1, TRA2A, TRAM1, TRIM24, TRPM7, TSC22D2, TUBB, UBA1, UBAC2, UBAP2, UBC, UBP1, UBTD2, UBTF, UBXN2A, UNC45A, USP8, USP9X, UTRN, VAPB,
WAPL, WASF2, WDR59, WWOX, WWP2, XPO1, XPOT, YAP1, YTHDC1, YWHAG, YWHAQ, YWHAZ, YY1, ZBTB35, ZDHHC20, ZFP64, ZKSCAN1, ZMYND8, ZNF217, ZNF292, ZNF75D, ZNF782, ZNF789, ZNF791, ZNRF2

Set: MCF7 INO-1001 10UM 24H
